Organism: Homo sapiens
Source: Enrichr library RummaGEO DrugPerturbations 2025
Set type: genes differentially expressed after treatment with a drug or compound
Resource: https://rummageo.com/

Up-regulated or higher (1083):
AAK1, ABCC8, ABCD3, ABHD10, ABI2, ABLIM1, ABLIM2, ABLIM3, ACAA2, ACADM, ACBD3, ACOD1, ACOT11, ACSL3, ACTN1, ADAM23, ADAP1, ADARB2, ADCY1, ADCY8, ADD2, ADGRA2, ADGRB2, ADIPOR1, ADIRF,
ADRA2C, ADSS2, AFF2, AGBL5, AGO1, AGPAT5, AGR2, AGXT, AHNAK2, AHR, AJUBA, AKAP5, AKIP1, AKIRIN1, ALDH18A1, ALDH1L2, ALDH2, ALDH3B2, ALDH7A1, ALMS1, AMER1, AMMECR1, ANKEF1, ANKRD29, ANKRD34A,
ANLN, ANO5, ANP32E, ANTXR1, AP2B1, AP3B2, APBB1, APCDD1, APEX2, APLN, APLP1, ARAP3, AREG, ARHGAP22, ARHGAP31, ARHGEF10, ARHGEF17, ARHGEF2, ARHGEF25, ARHGEF40, ARK2C, ARMCX4, ARMCX5-GPRASP2, ARRB2, ASAP2,
ASAP3, ASCC3, ASH1L, ASNS, ASPH, ASS1, ASXL2, ATAD2, ATAD3B, ATAD3C, ATAD5, ATG3, ATP13A2, ATP1B1, ATP2B4, ATP6AP2, ATRAID, AUP1, B4GALNT1, B4GALT5, B4GAT1, BAMBI, BCAP31, BCAT1, BCL2,
BCOR, BCORL1, BEX2, BEX3, BEX5, BLM, BMAL2, BMP8B, BRCA1, BRCA2, BRCC3, BRIP1, BRSK1, C17orf58, C1D, C1GALT1, C2CD3, C3orf70, C3orf80, C5, CA8, CABLES2, CACNA1D, CACNA2D2, CACYBP,
CADPS2, CAMK1, CAMKK1, CANX, CAP1, CAPN1, CAPRIN1, CAPZB, CASP8AP2, CBX2, CCDC121, CCDC18, CCDC74A, CCDC74B, CCDC88A, CCM2, CCN3, CCNB1IP1, CCNE2, CCSAP, CCT3, CCT4, CCT6A, CCT7, CD24,
CD40, CD99L2, CDC25A, CDC42EP1, CDC42EP3, CDC6, CDC7, CDH19, CDH24, CDK14, CDK16, CDON, CEBPZ, CELF4, CEND1, CENPF, CENPI, CENPO, CEP126, CEP170, CEP250, CEP85, CERS2, CETN2, CFAP36,
CFAP44, CGGBP1, CGREF1, CHD8, CHML, CHPT1, CHRDL1, CHST15, CHST3, CHSY3, CITED2, CKMT1A, CKMT1B, CKS1B, CLDND1, CLIC4, CLIP2, CLMN, CLOCK, CLSPN, CMPK1, CNTN1, CNTNAP2, CNTNAP3, CNTNAP3B,
COA7, COBL, COL4A1, COL4A2, COL5A1, COPB1, CORIN, CORO2A, CPAP, CPE, CPOX, CPSF3, CPT1A, CRAT, CRIM1, CRTAP, CRYZ, CSE1L, CSF1, CSPG5, CSTF2, CTDSPL2, CTNND2, CTSZ, CYFIP2,
CYP26B1, CYRIA, CYTH3, DAAM2, DAG1, DCLRE1B, DDOST, DDX1, DENND1B, DENND2B, DENND5A, DHFR, DIAPH1, DIAPH2, DIXDC1, DKC1, DLX1, DNAAF3, DNAH5, DNAJA1, DNAJB4, DNAJC22, DNAJC6, DNHD1, DOK4,
DPYSL2, DPYSL5, DSCC1, DSN1, DSTYK, DTL, DTX3, DUSP4, DUSP9, DYM, DYNC2H1, DYNC2I2, DYNLT3, DYRK3, DZIP1L, E2F1, E2F2, E2F6, E2F8, EDEM1, EEF1B2, EEIG2, EFCAB14, EFHD2, EFNB1,
EFR3B, EGFR, EGLN3, EHD3, EHF, EIF1AX, EIF2AK2, EIF2B4, EIF2S3, EIF3I, EIF3M, ELF4, ELFN2, ELOA, ELOVL6, EMC1, EME1, ENAH, ENHO, ENO2, ENOX2, ENPP1, ENTREP2, ENTREP3, EPB41L2,
EPB41L3, EPCAM, EPDR1, EPHA2, EPHB2, EPRS1, ERCC6L, ERO1A, ERO1B, ETAA1, ETF1, ETS1, EXOSC10, EYA4, F2R, F5, F8, FAM110B, FAM111B, FAM120C, FAM149A, FAM169A, FAM184A, FAM199X, FAM20B,
FAM20C, FAM50A, FAM81A, FANCB, FANCI, FAXC, FBLN1, FBXO2, FBXO4, FBXO44, FBXO5, FCHSD2, FDPS, FEN1, FGD1, FGFR1, FKBP1A, FLNA, FMR1, FNDC10, FOXF2, FOXN2, FTH1, FTSJ1, FUBP1,
FUCA2, FXYD5, FYN, GABRA3, GABRA5, GABRB3, GABRG3, GAGE12F, GAGE12G, GAGE2E, GALM, GALNT14, GALNT15, GALNT6, GASK1B, GCFC2, GCLM, GDE1, GDI1, GEMIN5, GEN1, GINM1, GINS1, GJD3, GLB1L2,
GLUL, GMCL1, GMPS, GNAI1, GNAL, GNAO1, GNB1, GNB4, GNL2, GNL3L, GPATCH11, GPC4, GPX8, GRIN2C, GSDME, GSPT2, GSTM2, GSTM3, GYG2, H3-3B, H6PD, HACD3, HADHA, HAUS4, HAUS7,
HBS1L, HCCS, HDAC1, HDAC2, HDAC6, HDGF, HDGFL3, HEATR1, HEATR5B, HELLS, HIVEP3, HLTF, HMGA1, HMGB3, HMGCS2, HMGN2, HMGN5, HMX1, HNF1B, HNF4G, HOOK2, HPCAL1, HPGD, HPSE, HRH2,
HRNR, HS6ST2, HSP90B1, HSPB7, HSPG2, HSPH1, HTATIP2, HTATSF1, HTR6, HTRA1, HTRA2, HUNK, HUWE1, ICAM5, ICMT, ID2, IDS, IFIT5, IFT172, IGFBP3, IGFBP5, IGSF3, IL13RA1, IL17RD, ILDR2,
ILF2, IMMT, IMPA2, INO80B, INPP5B, INTS3, IPO7, IPO9, IQCB1, IQGAP2, IQGAP3, IRAK1, IRF2BP2, IRX4, ISG20L2, ISOC1, ITGA6, ITGB4, ITPR3, ITPRID2, IVNS1ABP, JADE3, JPH1, JUN, KCMF1,
KCNG1, KCNH3, KCNJ12, KCNJ3, KCNK1, KCNK2, KCNQ1, KCNQ5, KCTD3, KDM1A, KDM4A, KDM6A, KHDRBS3, KHK, KIAA0040, KIAA1549, KIDINS220, KIF16B, KIF1A, KIF2C, KIF3B, KIF5A, KIRREL1, KLF13, KLF5,
KLHL15, KLHL23, KLHL29, KLK2, KMT2A, KNDC1, KPNA4, KPNB1, KRTCAP3, LAMB1, LAPTM4A, LAPTM4B, LAS1L, LBR, LDHA, LDLR, LDLRAD3, LDLRAP1, LDOC1, LGALS3BP, LGALS8, LGALSL, LGR4, LIMD1, LIMK1,
LIN54, LIN7A, LIN7C, LIX1L, LLGL1, LMAN1, LMNA, LMNB1, LMNB2, LMO4, LMTK3, LONRF2, LPAR1, LPCAT2, LPIN1, LPL, LRATD1, LRG1, LRIF1, LRP8, LRPPRC, LRRC45, LRRC61, LRRN2, LTBP1,
LYRM2, LZIC, LZTS1, MACF1, MAGEA10, MAGEA3, MAGEA6, MAGED1, MAGED2, MAGED4, MAMLD1, MAN1C1, MANF, MAP2K6, MAP3K20, MAP3K21, MAPRE1, MAPRE3, MARK1, MAT2A, MATCAP2, MATK, MBOAT2, MCFD2, MCM10,
MCM4, MCM7, MCUB, MDN1, MECP2, MED14, MEGF8, MESP2, METAP2, MEX3A, MFSD6, MGME1, MGST3, MICAL2, MICOS10, MMD, MMS22L, MNS1, MOB1A, MORF4L2, MOSPD2, MPZ, MRGPRF, MRPL18, MRPL24,
MRPL37, MSH2, MSH6, MSI1, MSN, MTCL1, MTHFD1, MTHFD2, MTOR, MTX1, MYBL1, MYBL2, MYBPC1, MYC, MYCBP2, MYO19, MYRF, NAA10, NAB1, NASP, NAT8, NAV1, NAV2, NBPF10, NBPF15,
NCAM1, NCAPD3, NCOA3, NDC1, NDUFAB1, NECTIN3, NEFL, NEIL2, NEXMIF, NFASC, NHS, NKRF, NMD3, NOC2L, NOL4L, NOL9, NONO, NOP56, NOVA1, NOVA2, NPC1, NPHP4, NR2F2, NRBP1, NREP,
NRSN2, NSD2, NSD3, NSDHL, NUDC, NUDT1, NUDT11, NUF2, NUP160, OAS3, OAT, OBSL1, OCRL, ODF2L, OGFRL1, OLFM1, ONECUT2, ORC3, OST4, OXA1L, P2RX5, P3H1, P3H3, P4HA2, PALM2AKAP2,
PARK7, PARP1, PARP2, PAX1, PBX1, PCBP1, PCDH1, PCDHAC2, PCK2, PCNA, PCNP, PCYOX1, PDE4D, PDE4DIP, PDHA1, PDIA3, PDIA4, PDIA6, PDLIM1, PDZD4, PEA15, PEG10, PELP1, PFAS, PFKP,
PFN2, PGK1, PGM1, PGRMC1, PHACTR4, PHF10, PHF19, PHF6, PHF8, PHGDH, PHKA2, PHTF1, PHTF2, PIGT, PIK3R3, PIP5K1A, PIR, PITPNM3, PKIA, PLAAT1, PLCL2, PLEKHA6, PLEKHA7, PLEKHD1, PLEKHO1,
PLGLB1, PLGLB2, PLOD1, PLOD2, PLP2, PLS1, PLS3, PLXDC2, PLXND1, PMEPA1, PMVK, PNMA3, PNPT1, PNRC2, PODXL, PODXL2, POGK, POGZ, POLA1, POLA2, POLD3, POLR1A, POLR1B, PORCN, POU2F1,
POU3F2, PPARGC1A, PPIB, PPL, PPM1G, PPP1CB, PPP1R26, PPP1R3F, PPP1R9A, PPP3CB, PPT1, PPY, PRAF2, PRAG1, PRDM13, PRDX1, PRDX5, PREX1, PRICKLE3, PRIMA1, PRKAA2, PRKCQ, PRKD3, PRMT5, PRPF3,
PRPF8, PRPS2, PRSS12, PRSS23, PSMB2, PSMD4, PTBP2, PTGFRN, PTK2, PTPN14, PTPN21, PTPN3, PTPN9, PTPRJ, PTPRN2, PTPRU, PUM2, PUS7, PYGO1, QSER1, QTRT2, RAB10, RAB33B, RAB39B, RADX,
RAI1, RAI14, RALGAPA2, RAP1GAP, RAPGEF5, RASSF2, RASSF4, RAVER2, RBBP4, RBBP5, RBBP7, RBL1, RBM15, RBM3, RCC2, RCN1, RDX, REEP1, RER1, REV3L, RFLNB, RFWD3, RGL3, RGPD1, RGS11,
RGS7BP, RGS9BP, RHOB, RHOBTB3, RIMS1, RMND5A, RMP64, RNASEH1, RND3, RNF103-CHMP3, ROCK2, RPAP2, RPIA, RPL14, RPL22, RPN1, RPP25, RPRD2, RPS6KA2, RPS7, RPS8, RRM2, RTKN, RTKN2, RTL5,
RTN1, RTN4RL1, RTN4RL2, S100P, S100PBP, SAGE1, SALL2, SC5D, SCCPDH, SCD5, SCML1, SDC1, SDC2, SDC3, SEL1L, SELENON, SEPTIN3, SEPTIN6, SEPTIN8, SERPINH1, SERTAD4, SETD3, SETDB1, SF3B6, SFRP1,
SGCB, SGCE, SGO1, SH2D3A, SH3BP4, SH3D19, SH3GL2, SH3PXD2A, SH3PXD2B, SH3RF1, SHROOM1, SIPA1L2, SKAP1, SLC16A6, SLC18B1, SLC1A1, SLC1A3, SLC1A4, SLC25A15, SLC25A21, SLC25A24, SLC27A2, SLC29A1, SLC30A3, SLC35D1,
SLC39A1, SLC4A4, SLC4A8, SLC50A1, SLC5A6, SLC7A2, SLFN13, SMARCD3, SMC1A, SMC3, SMC4, SMC6, SMG7, SMIM10L2B, SMOC2, SNRNP200, SNTB1, SNX10, SNX12, SNX9, SORBS1, SORL1, SORT1, SPATA13, SPIN4,
SPOCK1, SPTAN1, SQSTM1, SRSF10, SSR2, SSR4, SSTR5, ST6GALNAC4, STAC, STAT5B, STBD1, STIL, STK26, STMN1, STON2, STRN, STT3B, STXBP1, STXBP5, STXBP5L, SULT4A1, SUV39H1, SVIL, SYCP2, SYT3,
TACR1, TAF9B, TAFA5, TAGLN2, TBC1D2B, TBX20, TCEAL1, TCEAL2, TCEAL6, TCOF1, TCP1, TENT5A, TEX15, TGFBR3, TGOLN2, THNSL2, THRA, TIMCC, TIPIN, TLCD4, TLE1, TLN2, TMCC2, TMCO1, TMED5,
TMED7-TICAM2, TMEM18, TMEM201, TMEM209, TMEM214, TMSB10, TMX4, TNFAIP2, TNFRSF11A, TNIK, TNPO1, TNPO3, TNS1, TOE1, TOP2A, TOPBP1, TOR3A, TP53I11, TP73, TPM3, TPR, TRAK1, TRIB2, TRMT9B, TRNP1,
TSLIG3A, TSPAN7, TTC13, TTC9, TTF2, TTYH2, TUB, TUBA1A, TUBB4A, TXLNA, TXLNG, UBE2E3, UBE2L6, UBE2T, UBR4, UCK2, UEVLD, UGDH, UGP2, UGT2B11, UGT2B15, UGT2B17, UHRF1, UPF3B, USP1,
USP11, USP27X, USP36, USP39, USP48, UTP14A, UTP25, UXT, VASH1, VRK1, VWDE, WDHD1, WDR17, WDR3, WDR31, WDR44, WDR76, WNK2, WSCD1, XAGE1A, XIAP, XPR1, YBX2, YWHAQ, ZBTB33,
ZBTB47, ZC2HC1A, ZC3H11A, ZC3H12B, ZC4H2, ZDBF2, ZDHHC15, ZDHHC9, ZFP36L2, ZFP62, ZKSCAN2, ZMYM1, ZMYM4, ZNF165, ZNF212, ZNF232, ZNF275, ZNF280C, ZNF362, ZNF367, ZNF496, ZNF516, ZNF592, ZNF638, ZNF703,
ZNF704, ZNF727, ZNF81, ZNF92, ZNG1A, ZNHIT6, ZSCAN20, ZWINT

Down-regulated or lower (1530):
TPD52L1, SDC4, CTNNA1, FAM120A, ERAP1, MRRF, COPS7A, H3C7, PRRC2A, COLGALT2, CD2BP2, RDH11, DDIT3, TMED3, DCTN5, FAT1, PIK3IP1, CCNH, ZNF66, POLR3E, RORC, GIMAP2, SLC16A14, SLC6A4, PIK3R1,
ID1, VPS37B, PHF11, H2AC6, TRPC4AP, GNG5, MRPL40, LTN1, AASS, GRINA, WDFY3, TRAF4, COBLL1, TMEM63B, LLGL2, PURA, MON2, TXN2, TXNDC11, FIZ1, HDAC10, PI4KA, CDH15, RHPN2, ALCAM,
MLLT1, FBXO7, CDKN1B, ASPHD1, ARLN, ETFA, PLK1, ZIK1, NAPSA, TNFRSF14, VPS4A, CPEB4, PSMD7, ATP7B, LONP2, HLA-B, GLYR1, CLCN7, GDF9, VEZT, NPEPPS, NFAT5, IFITM2, MCCC2, GTPBP6,
PCBP2, ACKR3, LDHB, KALRN, ZNF738, COG1, GNAQ, RSPH1, ACTRT3, TMEFF2, GATD1, MAB21L3, ACSL1, SLC25A43, MICALL1, ARID2, CRYBG1, DPY19L3, LRATD2, ZNF518A, NATD1, SLC39A9, ZNF701, TNPO2, TRIM27,
KLLN, MAOA, KLF7, POLR3B, CAMKK2, ZNF441, SMAD9, APOBEC3F, PPP1R14C, VCY1B, SEPHS2, MINDY1, ZNF814, UBE2H, KCNMA1, EEF2, ANKRD52, EDC4, HNRNPA1, GRHL2, NAPRT, CREBL2, CAPN5, MRPL42, TTC12,
ZC3H12A, ZNF883, BSG, RANBP9, FGF13, INTS6, LRRC75B, ZNF568, ARGLU1, CAB39L, GRID1, MIPOL1, MAEA, HDHD5, DICER1, FADS2, JMY, C22orf39, TRAP1, COG8, ZFP28, EEF2K, RPL41, ZNF561, KLB,
TBC1D4, MIPEP, TAPBPL, ARHGAP17, FKBP11, FGFRL1, AQP3, ITFG1, PXDN, PLCB4, EIF3K, GLG1, FAM135A, RSL1D1, CPPED1, RPH3AL, FN1, VASP, KCTD10, TET2, HIVEP1, LIG4, TTR, GALNT3, PLA2G12A,
GSTT1, HOXC4, TRABD, CCDC159, MAPKAPK3, BLTP3B, ZNF880, CADM1, NPBWR1, SESN3, TBCK, SERPINB6, IFT46, H3-7, DAPK3, DPP4, STX19, HOXB13, MED28, SCARB1, MDK, DYNC1LI2, GATC, YJEFN3, TOX3,
ATP6V1E1, PNPLA7, ERBB3, NOAZFP, FARP1, AIDA, EIF2B5, VPS26C, NLGN4Y, SLC7A11, SKIC2, RAB18, EIF2B1, MED13L, SESN1, YPEL2, PIGL, KPNA1, PARP4, TCF12, CIRBP, CDK19, FAM162A, COPZ1, H1-5,
DDX17, SLC45A3, TNS2, ALPK1, HOGA1, TMEM141, ARHGAP10, RXRA, COQ7, FAM234A, ADM2, SLC7A8, VPS35L, SUGP2, SELENBP1, CES2, KRABD5, ZNF354C, ILF3, TMED1, CSTB, TBL1XR1, PDP2, ZNF506, WDR72,
PLEK2, ADCY6, SGTA, KIF5B, TMEM154, RNF144B, CFAP97, ELL2, ZNF146, DUSP16, PLXNB3, FBXL17, SLC25A16, ADRA2A, ZNF714, NMRAL1, PTGFR, MT1X, NIPSNAP1, ZNF772, PEX11A, ZNF664, RAB40C, XPO6, ACSS1,
GTF2F2, HMGN1, NHERF2, ISG15, IFT27, FAM221A, SERINC3, PTK2B, ARF6, NUDT15, SDHA, OAZ1, YTHDF3, ZNF793, STAP2, TBC1D10B, GPRIN2, C6orf89, SYNE4, TIGD7, BLNK, CPLANE1, ACOX2, PRMT1, TANC1,
R3HDM2, C1QTNF3, NFKB1, PSMD9, SEPTIN11, VSIG10L, USP32, TBC1D22A, TMEM263, ZBTB16, ERGIC1, SORD, THBS1, PDGFB, OR2B6, CKB, ALDOC, TAPBP, LIMCH1, SNRPA1, VPS13C, SLC11A2, TMEM131L, NAALADL2, USP22,
USP15, FBXL8, BLOC1S6, ZNF502, GCN1, COQ5, ALS2CL, ZNF780B, STEAP1, OSBPL2, ZNF229, MCM3AP, TARBP2, AP1S1, DNASE2B, HSF4, KMT2C, ESRP2, ACSF3, TBC1D14, ZNF608, WSB1, PRRC2B, TCEA3, H2AC19,
USP54, CXADR, ZKSCAN1, ZFHX3, GRTP1, SPPL2B, SFTPA2, LPP, SLC22A3, THRB, REEP3, STARD4, NCAM2, PPFIA2, ADAT3, SPRYD3, TTC6, RPS19BP1, CSNK1E, BMF, CUL7, SNUPN, MYCBP2, ABAT, VDAC2,
GLP1R, PLPP1, FIGN, KLF15, RAB7A, SPON2, RTCB, COL26A1, MMP12, EFNA5, GABARAPL2, CRACR2B, SGMS1, JMJD1C, HPS4, PTPRS, UBE3B, RHBDD1, CYB5D2, PA2G4, CILK1, ALDH6A1, MTHFSD, PBLD, ZNF471,
NIBAN1, RANBP10, MAVS, STAT3, SLC10A7, GET3, TBCD, ZNF609, ZFP36L1, NUDT3, CHMP1B, NDUFV3, H2BC5, VPS13B, SRSF5, CBR1, SOX9, ERBIN, PRDM4, BTBD19, MARVELD1, AZGP1, ZNF597, SHC2, RBM4,
PIEZO1, MAPKAPK5, MAPK14, SLC2A12, KDM2A, DDX28, SYT4, CBR4, LAMP1, CMTM4, MKLN1, TRPM2, RANGAP1, SLC39A8, ATP2B1, CERK, UBR3, FURIN, ATP9B, DSPP, PPP1R12A, LNX2, LRSAM1, H2BC18, ZNF598,
ZNF737, CLSTN1, ZNF470, JAG1, N4BP1, C17orf107, SETD7, TCF25, H2BC15, ZIC5, UTY, ZNF544, ZBTB43, DDX3Y, POF1B, LMBR1L, MAPK10, JPT1, ITM2B, BORCS5, OGA, CLEC7A, EPM2AIP1, ALDH3A2, DAAM1,
PTPN11, PHKB, SH3GLB2, SYNRG, SOD3, ANO7, GPNMB, ZNF253, SLC25A4, CEP70, ZFY, HSD3B7, ISYNA1, AGPAT3, SLC6A6, LRCH3, FAM8A1, CUL4B, FAM13A, H2BC4, ZNF84, ARL6IP4, COL3A1, NUP93, ZNF207,
RSPRY1, MRPL51, RAB11A, MARF1, RAD23B, CHDH, PDPR, SPPL2A, BICDL2, GRB10, LRBA, MCCC1, UBXN6, DOCK9, BRD2, PGAP6, TBC1D24, PTPN13, MAP4K4, KDM5D, UNC5A, PGPEP1, PRKD1, STK38, SELENOP,
MAP7D1, RPS6KC1, CREBBP, TNRC18, TUG1, SLC33A2, MFSD12, DHRS2, TTC39A, FSCN2, TAF7, CAND1, NAPEPLD, ITGA5, JUP, BANK1, PRP4K, CERS4, HSD17B12, FBXO9, MED12, NPIPB3, EIF3D, TM7SF2, GUCY1A1,
UQCRFS1, TRUB2, GART, LSG1, ELOF1, E4F1, PDPK1, MAPK13, PLA2G6, NAXD, GCDH, STUB1, SHROOM2, TSC22D1, VEGFB, RMDN1, MRPS27, PRKAG1, UVSSA, CASP8, SUFU, RCBTB1, VPS33A, SLC30A4, UTRN,
HOOK2, PRMT9, SAMD13, RAB17, PFKM, ZNF426, PHF3, LENG8, PRKCA, MTFR1, TSC2, HCN2, SLC30A10, ADAM2, PLIN3, TIMM13, CNDP2, ESYT3, ZNF43, ZNF75A, SLC44A4, SRFBP1, ZFP90, ZNF783, ZNF891,
UBE2L3, SNU13, SCARB2, GGCT, ABTB2, VPS35, ASAH1, SLC38A7, TLE3, IL36RN, GDF11, TRAFD1, SEC31A, AKTIP, GUCY1B1, DNPH1, RAB35, GPR158, DNASE1, PSMG4, NOSIP, HAGH, N4BP2L2, MTMR3, PMS2,
RIPK4, USP9Y, TRIM14, ATXN7L3B, SRSF6, FARSA, AMDHD2, C13orf46, RPL7L1, CFDP1, MANBA, GGA1, ECH1, TNRC6A, SPTBN2, GATAD2A, RPS4Y1, TMPRSS2, KMT5A, OCLN, ARHGEF37, SCAMP4, NDST1, KCNN2, TCF7L2,
GABPA, FOLH1, BROX, KLHDC3, TRPV6, AFF3, PTPRF, ANAPC5, PEX5, COQ9, STAT2, USP21, CD9, SMAGP, SLC38A2, CNOT1, C19orf25, CHMP1A, LITAF, FLYWCH1, SMARCA4, APOL6, ARHGAP35, TTC21B, TMEM184A,
REX1BD, H3-3B, PDLIM5, PRKAA1, ACBD4, GNPTAB, ZBTB45, MICAL1, TOM1L2, MLEC, PROSER1, MMAB, EIF4E, PYM1, ZFHX4, FAM111A, NOL7, SSBP2, DSEL, MARVELD2, OSBPL8, H2BC11, DDX39B, ELMOD2, TRIM28,
NINL, UCHL3, RPS26, CLCN3, SEMA3G, ZNF418, SIDT2, VGF, FOXC1, GNS, FBRS, CANT1, BAHCC1, RAN, TAGLN, REPS2, RXYLT1, NADK2, GOT2, PARP8, CDC34, MCU, NEBL, SOX4, UBN1,
GLO1, ZBTB22, RWDD2A, BRPF3, ZNF83, CLN5, MMP16, LGMN, BAG2, MBNL2, PARL, DYRK1B, SUDS3, ZNF736, LONP1, REXO2, NACA, PGAM5, SRSF9, TNRC6B, RRM1, TJP2, CBX5, COMT, CLK3,
NOTCH1, XPOT, RPL6, ATOSA, SLC30A9, ACP3, SGSM2, HLA-C, GFOD2, ELOVL7, RNF40, ANK3, TMBIM6, RNF6, ZNF677, BICRAL, CDK6, MMUT, MAPK11, SOWAHB, SLC25A30, APRT, ESRP1, NUP188, YIPF5,
CDK2AP1, ARFGAP3, H2BC12, ZNF274, MVK, FGFR3, SYTL2, BNIP3L, MED15, ITM2C, CFAP69, DNAJC4, ATP11B, RUFY2, BCL6, DENND2D, MBTPS1, NR3C2, NAIP, RNF41, MGST2, GTF3C1, LDHD, LRRC34, ABCF1,
EIF4G1, NXF2, NUMA1, SGSH, ALDH1A3, TUBGCP6, C11orf71, RYR2, USP25, FBXW8, MTRFR, RPS15A, FYRD1, REEP6, HERC3, LPCAT3, ZC3H7A, MTARC1, SP8, WDR83OS, ACO2, SH2B1, PSKH1, IFI35, H2BC21,
ECSIT, RNF10, ARG2, PTCD2, EME2, STEAP2, MAGI3, HECTD4, HOXA10, GSE1, PROB1, CMAS, FSTL3, MRTFB, GNA11, TAF9, TFAM, TTLL12, TMEM129, TNFRSF19, IGF2R, PVR, PLPP6, POLR1D, RPS3A,
DDTL, CARM1, EGF, GET4, DIP2A, PRKACB, TBPL1, HSH2D, PITX1, FBXL3, ADAMTS1, SH3GL1, SCAF11, PHAF1, PLK3, SLC34A3, SLC35F5, MMACHC, ZNF512, SBNO2, KLHL24, NXPH4, PRDX2, RNF225, EID1,
NBR1, DCAF16, NCOA3, SEMA3C, CRBN, TIMM44, SPECC1L, PLXNB2, ELOVL5, TXNIP, DEPDC1, DOCK6, CDKN2A, ABCC4, ARHGEF7, H1-2, SFSWAP, SIRT2, RPSA2, BSDC1, DHRS3, EPB41L4B, NIPAL3, UFM1, STAT5A,
SYNJ2BP, AJM1, FAHD1, ADAM9, ARF3, NDUFC1, TBC1D1, COLEC12, CALCOCO1, PAG1, COQ8B, TXNRD2, TMBIM1, PSME3IP1, GUCD1, PTK6, CELSR1, PPM1K, SNN, KIFC2, GGT1, ZNF480, MED29, ZC3H7B, RANBP2,
TOM1, BMPR2, SBNO1, CSRP1, EIF1AY, FZR1, ALG11, MSRB1, EXO5, BBS10, ACADS, INPP4B, SLC12A6, STK11, BCR, BDP1, ATF6B, TUFM, RHBDF1, SNRPD3, R3HDM4, SCAI, PLA2G4F, SEC24B, MAPK6,
SPRYD4, DEF8, EP300, PEG3, LOC102724560, AARS1, DCTN2, DHRS7, LTBR, ZNF585B, PNKP, MMP24OS, IVD, ISG20, RPS27L, DNAJC12, SLC25A3, UQCRC2, MAP3K13, SLAIN1, SYBU, GULP1, ERVMER34-1, PROM2, SFXN3,
DGLUCY, SLC26A1, UBAC2, TBC1D30, AP1B1, TTC3, GRAMD4, RXRB, FSTL1, PGRMC2, GASK1A, KLC4, VASN, PALS1, EXOSC7, IPO8, ZNF217, RGL2, SLC35B2, DMXL1, TENM1, CCDC91, MGRN1, KLHL42, USP40,
HERC6, TJP1, AP1G1, MNX1, ADGRG6, CSAD, PHLDA3, RASEF, CDK8, MVD, DNAH8, ALOX15, SLC39A7, ARL6IP1, YWHAE, ATP5F1C, LPAR6, PPP1R10, RPL23, TFPI, EFS, GHR, PLRG1, ZNF444, IQANK1,
DNM2, RASSF3, EIF4B, COQ4, RTL6, KRTAP11-1, MKNK2, SMARCD2, DEF6, CHFR, USP5, DIP2B, CMTR2, NECTIN4, JRK, MRPS18B, NACC1, TMT1A, CC2D2A, AP2M1, NUDT8, ZNF552, XAB2, DGKH, PHF12,
CIAO3, CCDC83, ADAM18, TOX4, NLRP4, ITPK1, ZNF300, TRIM26, CIPC, SLC23A1, ETFRF1, IDH1, ZNF610, TULP4, SETD6, UBC, KDM4B, CLU, MICU1, NUP37, UBE2E1, PABIR1, QTRT1, ENDOD1, ANAPC7,
CCDC9B, ZFC3H1, KLF4, ST3GAL1, COL6A1, APLP2, CUX1, STX17, SNRNP35, RTL10, EVA1B, ANKRD13A, H1-4, PITPNM1, BAIAP2, TSTD1, LSM14A, EPHX2, CHD9, MAPK8IP3, DYRK1A, ACAD10, AFF1, ALDH5A1, PPIL2,
TDG, AKT2, CSNK1A1, PCID2, HTR2C, KIF21A, MYRIP, MLXIP, DEGS1, SNTB2, AHNAK, KARS1, LMBR1, MB, AFF4, SON, GOLT1A, ATP13A1, MBTD1, TDRD3, ZNF93, PIK3CB, FKBP4, CLIC1, SPG7,
MAP1B, IL6ST, CD163L1, GTPBP2, SWAP70, C8orf82, PACSIN2, MATCAP1, ZNF462, CCNG2, MAPK12, TENT4B, ARID3A, NOL3, NHLRC1, ARHGEF26, DUSP14, NUDT16L1, VRK3, LEMD3, ZMIZ1, CUL4A, EPN1, STX3, NETO1,
NFIB, STARD13, IST1, EPHA6, HOXB3, SPINT2, LRP12, P2RX7, ABHD18, RPL35A, PDZD2, SLC37A1, ERCC4, UAP1L1, GPBP1L1, PPM1H, ADARB1, H2AC11, ARHGAP32, ADD3, ULK1, GBP2, ARHGEF38, PPP6R2, AIF1L,
PLEKHH1, HERPUD1, PAPSS1, LIMK2, ZNF91, BMPR1B, ELF5, CSNK2B, PDE10A, DPP9, DDIT4L, FLCN, RAB11FIP3, GTF2H2, TRMU, RREB1, NIBAN2, PCCA, UBE2D3, ZNF675, NPNT, IPO5, PTPRM, SACK1F, GCAT,
GATB, ISCU, ATP6V1B2, WASHC4, COL9A2, BCAP29, ERP44, SLC22A23, GPR107, EPHA3, MYL6, PCYT1A, PLBD2, HAPSTR1, SHOC2, TRIM13, ACAD9, TMPO, MTCH1, HOXB5, SNX1, APPL2, EGFL7, SNAP29, EPS15L1,
JARID2, MYH10, CACNA1H, TRIM66, RAB21, DDC, SGSM3, LAMA4, DOCK4, QSOX1, HERC1, TOP6BL, COL4A5, HOXC9, WSB2, MAP2K2, NOTCH3, GDF15, PARVA, HECTD1, H2BC13, UGT8, ADGRG1, EPHX1, CLDN8,
NFE2L1, SUPT5H, MON1B, ALPK3, TRAM1L1, POLE, NME3, ATP5MC2, NUDT16, CLIP1, GPD2, STEAP1B, MIA3, ACACA, DHCR24, SRRM2, FAM50B, TDP2, SLC7A5, NCOA2, DSG2, DDX5, GSK3B, TNK2, ABCB6,
MYO1E, SLC35E1, MCTP2, ZDHHC7, FKBP15, HECTD2, CPNE3, VPS13A, UBR2, DGKQ, URI1, MANEA, TBL1Y, EARS2, NDUFA13, UNC13C, NSMCE1, SUCLA2, MIURF, SMIM3, NPIPB13, PATZ1, RGS2, ZNF740, ACTL10,
EIF4EBP2, ING4, SNRNP48, DNAJA2, KMT5B, SPATS2, MAF, AP1AR, RLN1, SPATA31H1, D2HGDH, EMG1, MAPK8IP2, DNAJC1, TACSTD2, HIP1R, EEF2KMT, CLPX, CBFA2T2, ARPC3, H1-0, N4BP3, GAS2L1, NUAK1, NPR2,
FTO, CTSO, RAB3D, ASMTL, KEAP1, SCNN1A, AHCYL1, RAB26, NEDD4L, ZNF827, BCHE, UQCR10, FAM32A, ZPLD1, GOLGA3, SMARCC1, CCDC85C, TRPM4, FRAS1, ZNF134, DNASE1L1, MAST4, KIAA1671, BAG6, GRIK1,
PCCB, PLPP2, VAC14, COG3, VPS8, C1QTNF6, WWP2, ATG2B, GATD3, SARS2, ZNF667, PLK2, ATP6V0D1, BAZ2A, URB1, PPP1CC, TMEM45B, TBC1D17, EPPK1, FLNB, VPS41, YWHAB, PSMC4, RAB5B, TAOK3,
H2AJ, PPP2R1A, PEX26, MATN2, GTPBP1, PTPRR, RPLP0, ATG13, XPNPEP3, PRPF19, CALD1, GNMT, CHORDC1, POLDIP3, CLDN12, SEL1L3, MALL, TMC4, SLC13A3, SOS2, ZFAND3, MPC2, CLUH, JPT2, METTL14,
TARS3, DGCR2, SLC38A1, PEBP1, RABEP2, MLF2, STK24, MCAT, FZD5, DNAJC13, DOP1B, MTSS2, AP3D1, DIMT1, ZFYVE21, YIPF3, TPI1, FOXN3, BLTP1, SECISBP2L, ZMYND8, TRIOBP, SUN2, AKAP8L, SEMA4A,
CDC42BPB, COASY, MYO15B, ARID5B, SHMT2, FOXO3, SLC25A29, DEXI, SH2D4A, OSBP, GAPDH, WDR12, CCDC6, RCAN3, MCMDC2, FAM184B, IQCN, MORC3, RBL2, SREK1, DHX38, ACLY, MPG, IL1RN, CTCF,
DARS1, GALNT15, CCDC124, NOB1, GPT2, POTEI, NECAP1, BCL2L13, CS, DNAJC5, ATP8B1, NPPC, TAF1C, DHPS, NCOA7, FOXA1, TMEM184C, CTBP1, MRPS35, BDH1, LPAR3, HOXC6, SNAPC3, SS18L1, NLRP2,
EIF4G2, LONRF1, PRUNE2, CNBP, CSMD1, EXOC4, AMACR, TERF2IP, VPS52, VWA8, MAU2, MUSK, H2AC25, RNF185, TRIM68, MLPH, CHD3, COG4, RPL34, EEF1E1, PPP3CA, PTOV1, SUOX, INHBB, BHLHA15,
MYO10, ILRUN, ESD, VARS1, XRCC6, DCAF6, PAK4, MYO6, PARP10, UBR5, PKN2, PRKCSH, GSPT1, ATP11A, MYNN, HOXC13, CRIP2, DNAJA3, NAV3, GALC, PSD4, LTBP3, SLC44A2, H4C15, IYD,
DENR, NRIP1, ZNF85, AKAP11, S100A10

Gene set: GSE147876,GSE147877 4 V 11 ENZALUTAMIDE HUMAN
Study: GSE147876, GSE147877
